CPC006 A375 6H-sb 216763-10.0
Homo sapiens, Enrichr library LINCS L1000 Chem Pert

Set type: genes differentially expressed after treatment with a drug or compound
Resource: https://clue.io/

Up-regulated or higher (6):
- ACBD3 (acyl-CoA binding domain containing 3)
- AP2S1 (adaptor related protein complex 2 subunit sigma 1)
- BTD (biotinidase)
- CINP (cyclin dependent kinase 2 interacting protein)
- SLC27A3 (solute carrier family 27 member 3)
- ZNF10 (zinc finger protein 10)

Down-regulated or lower (10):
- ATP2C1 (ATPase secretory pathway Ca2+ transporting 1)
- MYO10 (myosin X)
- PTPN1 (protein tyrosine phosphatase non-receptor type 1)
- FDFT1 (farnesyl-diphosphate farnesyltransferase 1)
- GCAT (glycine C-acetyltransferase)
- POP4 (POP4 ribonuclease P/MRP subunit)
- RAC2 (Rac family small GTPase 2)
- OR10J1 (olfactory receptor family 10 subfamily J member 1)
- GZMK (granzyme K)
- DHRS2 (dehydrogenase/reductase 2)
